# MYC MYC  VS WT MOUSE GSE55272 CREEDSID GENE 1820 UP

Organism: Mus musculus (genes given as human orthologs)
Source: ChEA3 benchmark signatures
Content: genes that go up after a single transcription factor is knocked out, knocked down or overexpressed (GEO study)

Genes (254):
ABCA9, ABHD6, ACOT1, ACOT2, AHSP, ALAS2, ALDH3A2, ALOX5, ALOX5AP, ALOXE3, ANGPT2, APOA4, ARSA, ASF1B, ASNS, BASP1, BCL6, BIN2, BLVRB, BMP4, BUB1, C3AR1, CAPG, CCL2, CCL24,
CCL3, CCL7, CCL8, CCN1, CCNA2, CCNB1, CCNB2, CCND2, CCNF, CCR1, CD180, CD300A, CD300LD, CD33, CD4, CD68, CD7, CD74, CEL, CELA1, CELA2A, CELA3B, CENPN, CFP, CHEK2,
CHP2, CHRNA2, CIART, CIDEA, CIDEC, CITED2, CLEC10A, CLEC12A, CLEC5A, CLEC7A, CLPS, CPA1, CPA2, CPB1, CRAT, CSAD, CTRB1, CTRL, CTSE, CXCL10, CYP8B1, DAPP1, DBP, DEFB1, DGKI,
DNAJB13, DUSP1, EBI3, ECT2, EDN1, EHHADH, ELOVL3, EMP3, EPOR, EPX, ERBB4, ETV1, EYA1, F2RL2, FABP2, FAM13A, FBLN5, FCER1G, FIBP, FIGNL1, FITM1, FOS, FPR1, FXYD5, GADD45B,
GAPT, GAS2, GBP2, GDPD1, GFRA2, GLRX, GNA15, GP2, GPR65, GPRC5B, GPX6, GSTA1, GSTT2, GVINP1, GYPA, GZMA, GZMB, H2AC15, H2AC25, H2AC7, H3C10, H3C11, H3C2, H3C3, H3C6,
H3C8, HAVCR2, HCAR2, HEMGN, HMOX1, HPGDS, HSD3B2, HSPB1, HYKK, IFI30, IFI44, IGFBP3, INHBE, INMT, ITGA8, KBTBD12, KCNJ10, KCNK5, KEL, KLK1, KLRC1, LGALS1, LIPG, LPCAT2, LY96,
LYVE1, MCM2, ME1, MEIG1, MFSD2A, MGLL, MKI67, MMP13, MOGAT1, MS4A7, MTNR1A, NAT8, NKG7, NR1I3, NR1I4, NR2F6, NT5DC2, NUDT9, OBP2A, OCSTAMP, OLIG1, OMD, OSBPL3, OTULINL, P2RY13,
PAQR7, PARVG, PDK4, PEX11A, PF4, PLA2G1B, PLEK, PLK1, PNLIP, PNLIPRP1, PNLIPRP2, POLE2, PPBP, PRG2, PRSS2, PRSS3P1, RAB30, RENBP, RETSAT, RGS13, RHAG, RHBDL1, RHD, RNASE1, RPL10L,
RPP40, SCIMP, SDR9C7, SERPINE2, SERPINI2, SGK2, SIKE1, SKP2, SLAMF6, SLAMF7, SLC14A1, SLC15A2, SLC15A5, SLC17A8, SLC1A3, SLC22A5, SLC25A21, SLC25A25, SLC2A2, SLC2A5, SLC37A2, SLC4A1, SMAD9, SPC25, SPIC,
SPON2, SQSTM1, SRPX2, STING1, SUCNR1, SYCN, TAF9B, TBX20, TBXAS1, TCF19, TEX12, TIMP3, TLR7, TLR8, TMEM119, TNF, TPPP, TREM2, TREML4, TRGV2, TRHDE, UBL5, UPRT, VCAM1, VDR,
VNN1, VPS33B, ZDHHC2, ZG16
